Set: azacitidine-4010
Species: Homo sapiens
Database: Harmonizome dataset CMAP Signatures of Differentially Expressed Genes for Small Molecules
Set type: small molecule perturbation
Association: gene-small molecule associations by differential expression of gene following small molecule perturbation
Measurement: gene expression by microarray

Increased expression (99):
- JUND (JunD proto-oncogene, AP-1 transcription factor subunit)
- H2AC11 (H2A clustered histone 11)
- XYLB (xylulokinase)
- SLC30A1 (solute carrier family 30 member 1)
- IL32 (interleukin 32)
- ACSM3 (acyl-CoA synthetase medium chain family member 3)
- PLEKHM1 (pleckstrin homology and RUN domain containing M1)
- ATF3 (activating transcription factor 3)
- ITGA7 (integrin subunit alpha 7)
- HAS2 (hyaluronan synthase 2)
- CYSLTR1 (cysteinyl leukotriene receptor 1)
- YIPF2 (Yip1 domain family member 2)
- EGR1 (early growth response 1)
- IL18R1 (interleukin 18 receptor 1)
- DDIT3 (DNA damage inducible transcript 3)
- RPL10L (ribosomal protein L10 like)
- CCR2 (C-C motif chemokine receptor 2)
- BAZ2A (bromodomain adjacent to zinc finger domain 2A)
- C8A (complement C8 alpha chain)
- MMP10 (matrix metallopeptidase 10)
- ARHGAP28 (Rho GTPase activating protein 28)
- NRG1 (neuregulin 1)
- FBXO22 (F-box protein 22)
- SMAD4 (SMAD family member 4)
- NR5A2 (nuclear receptor subfamily 5 group A member 2)
- IL24 (interleukin 24)
- TEX14 (testis expressed 14, intercellular bridge forming factor)
- SGSM3 (small G protein signaling modulator 3)
- KCNQ3 (potassium voltage-gated channel subfamily Q member 3)
- HPSE2 (heparanase 2 (inactive))
- RHOB (ras homolog family member B)
- BCL2L11 (BCL2 like 11)
- FOXL1 (forkhead box L1)
- ARL14 (ARF like GTPase 14)
- SAT1 (spermidine/spermine N1-acetyltransferase 1)
- SPINK5 (serine peptidase inhibitor Kazal type 5)
- BMP2 (bone morphogenetic protein 2)
- FUT6 (fucosyltransferase 6)
- PLN (phospholamban)
- APOE (apolipoprotein E)
- CEACAM6 (CEA cell adhesion molecule 6)
- PIK3IP1 (phosphoinositide-3-kinase interacting protein 1)
- RNF39 (ring finger protein 39)
- CTH (cystathionine gamma-lyase)
- APBA1 (amyloid beta precursor protein binding family A member 1)
- BBC3 (BCL2 binding component 3)
- PTHLH (parathyroid hormone like hormone)
- OR7A17 (olfactory receptor family 7 subfamily A member 17)
- DHRS2 (dehydrogenase/reductase 2)
- PTGS2 (prostaglandin-endoperoxide synthase 2)
- KCNF1 (potassium voltage-gated channel modifier subfamily F member 1)
- PMAIP1 (phorbol-12-myristate-13-acetate-induced protein 1)
- JUN (Jun proto-oncogene, AP-1 transcription factor subunit)
- GADD45B (growth arrest and DNA damage inducible beta)
- FOSB (FosB proto-oncogene, AP-1 transcription factor subunit)
- STAT2 (signal transducer and activator of transcription 2)
- SEMA3E (semaphorin 3E)
- KRT34 (keratin 34)
- MILR1 (mast cell immunoglobulin like receptor 1)
- NF1 (neurofibromin 1)
- IL11 (interleukin 11)
- GCGR (glucagon receptor)
- TNFAIP3 (TNF alpha induced protein 3)
- IL13 (interleukin 13)
- LOC1720
- RGS16 (regulator of G protein signaling 16)
- TUFT1 (tuftelin 1)
- ERG28 (ergosterol biosynthesis 28 homolog)
- PTGER4 (prostaglandin E receptor 4)
- DUSP10 (dual specificity phosphatase 10)
- GYPB (glycophorin B (MNS blood group))
- PPIL2 (peptidylprolyl isomerase like 2)
- CXCL3 (C-X-C motif chemokine ligand 3)
- IL6 (interleukin 6)
- CEACAM7 (CEA cell adhesion molecule 7)
- DUSP1 (dual specificity phosphatase 1)
- SLC11A1 (solute carrier family 11 member 1)
- C1orf54 (chromosome 1 open reading frame 54)
- GADD45A (growth arrest and DNA damage inducible alpha)
- DDIT4 (DNA damage inducible transcript 4)
- NR1H4 (nuclear receptor subfamily 1 group H member 4)
- CHAC1 (ChaC glutathione specific gamma-glutamylcyclotransferase 1)
- CEBPB (CCAAT enhancer binding protein beta)
- SLC44A1 (solute carrier family 44 member 1)
- COL6A2 (collagen type VI alpha 2 chain)
- TXNIP (thioredoxin interacting protein)
- CXCL2 (C-X-C motif chemokine ligand 2)
- DHRS9 (dehydrogenase/reductase 9)
- CD55 (CD55 molecule (Cromer blood group))
- PALM (paralemmin)
- CLDN1 (claudin 1)
- PLEKHB1 (pleckstrin homology domain containing B1)
- STC2 (stanniocalcin 2)
- FCER1A (Fc epsilon receptor Ia)
- DST (dystonin)
- IL33R (interleukin 33 receptor)
- TCIM (transcriptional and immune response regulator)
- RGS4 (regulator of G protein signaling 4)
- RPL10 (ribosomal protein L10)

Decreased expression (100):
WDR37, USP21, HILPDA, XKR8, ZNF586, ITPKB, GFOD1, ZNF652, CDKN2D, NXT1, HMGA2, ZFHX4, RNF4, EN1, DBR1, SIAH2, HHEX, FADD, FGFBP1, PCGF1, VPS37B, RNF25, GAREM1, ZBED8, SLC61A1,
DCAF13, ZC3H3, SLC25A28, KDM4D, MSL1, MAST3, DHX35, ZBTB44, IMP3, CDCA4, GRAMD1B, VANGL1, TMEM177, EMSY, ZNF675, AAR2, HJURP, FZD8, LHFPL2, TAF5, GLI3, AGPAT5, MAP1S, TUBD1, E2F6,
ORC1, AHDC1, URGCP, CDCA8, S100PBP, PEX11B, TMEM223, PPARG, PTPN3, ID1, ABCD3, VGLL4, SS18L2, TMEM131L, YJU2, BAG4, ARHGAP12, ZNF248, ARB2A, GBX2, CLK2, PUDP, KIAA0753, GTF3C4, ZSCAN26,
FZD2, NUDT6, TBC1D12, INAVA, GEMIN6, ZFYVE21, RPP14, PMP22, LPCAT1, ASTE1, ITGA2, LOC100272216, OSGEPL1, DIPK1A, LMNB1, ZNF273, CLP1, STBD1, IP6K2, SALL2, EIF5A2, ADGRA3, CMKLR2, TMEM115, GJC1
